Meloxicam_LS 180
Homo sapiens, Harmonizome dataset Tahoe Therapeutics Tahoe 100M Perturbation Atlas

Meloxicam perturbation in LS 180 cell line (Tahoe Therapeutics)

Set type: drug perturbation
Association: gene-drug perturbation associations by differential expression of gene following drug perturbation
Measurement: gene expression by RNA-seq

Increased expression (100):
SLC12A2 HSP90AB1 CEMIP ATP1B1 GPHN SPTBN1 ITPR2 HSPD1 PTMA PIGR EREG SCD GPRC5A CANX PABPC1 AREG HSP90AA1 EEF2 DDIT4 DSPP LDHA HNRNPA1 EZR ANXA11 EPCAM
ANK3 KRT18 EIF1 LOC102724023 TBC1D5 KIF5B CALM1 B2M SOX9 MLEC FOXP1 RERE TNS4 KRT8 INSIG1 TAF15 AHNAK ZFP36L2 TSC22D1 OAZ1 MUC13 RPLP0 NFIA NAALADL2 CADPS
ENO1 RPS6 CCND1 ABR PLEC ETS2 HNRNPU RHPN2 RBM25 NRXN3 CDPF1 PCBP2 NPM1 RPL7 RPL3 EIF4G3 PTPRG IMMP2L NR4A1 DNAJC5 EPRS1 FTL GDF15 EPHB2 ZBTB20
RPL7A UBC FHIT SF3B2 YWHAE TRIM2 UGT1A6 MACC1 CTNNB1 ARL15 SERINC5 NARS1 RPS3 CTBP2 EIF4G1 NAP1L1 EIF5B HSD17B12 DDX5 TNRC18 ST14 VPS13C EIF4A2 SET PCDHB16

Decreased expression (100):
- HSP90B1 (heat shock protein 90 beta family member 1)
- NPSR1 (neuropeptide S receptor 1)
- TMSB10 (thymosin beta 10)
- CD55 (CD55 molecule (Cromer blood group))
- ESYT2 (extended synaptotagmin 2)
- FLNB (filamin B)
- HSPA5 (heat shock protein family A (Hsp70) member 5)
- NDRG1 (N-myc downstream regulated 1)
- GRIN2B (glutamate ionotropic receptor NMDA type subunit 2B)
- LMO7 (LIM domain 7)
- GBE1 (1,4-alpha-glucan branching enzyme 1)
- GREB1L (GREB1 like retinoic acid receptor coactivator)
- FTH1 (ferritin heavy chain 1)
- MBNL2 (muscleblind like splicing regulator 2)
- PSD3 (pleckstrin and Sec7 domain containing 3)
- SEC31A (SEC31 homolog A, COPII component)
- ZSWIM6 (zinc finger SWIM-type containing 6)
- USP53 (ubiquitin specific peptidase 53)
- GRB10 (growth factor receptor bound protein 10)
- CALB1 (calbindin 1)
- RAP1B (RAP1B, member of RAS oncogene family)
- GMDS (GDP-mannose 4,6-dehydratase)
- PITPNC1 (phosphatidylinositol transfer protein cytoplasmic 1)
- MACF1 (microtubule actin crosslinking factor 1)
- PDLIM5 (PDZ and LIM domain 5)
- VCL (vinculin)
- LRRFIP1 (LRR binding FLII interacting protein 1)
- EXT1 (exostosin glycosyltransferase 1)
- PPP2R2A (protein phosphatase 2 regulatory subunit Balpha)
- PTPRR (protein tyrosine phosphatase receptor type R)
- SEC24D (SEC24 homolog D, COPII component)
- RALGPS2 (Ral GEF with PH domain and SH3 binding motif 2)
- FNDC3B (fibronectin type III domain containing 3B)
- RNF145 (ring finger protein 145)
- RCOR1 (REST corepressor 1)
- GAPDH (glyceraldehyde-3-phosphate dehydrogenase)
- ARHGAP32 (Rho GTPase activating protein 32)
- EPS8 (EGFR pathway substrate 8, signaling adaptor)
- MED13L (mediator complex subunit 13L)
- LRCH1 (leucine rich repeats and calponin homology domain containing 1)
- ARHGAP21 (Rho GTPase activating protein 21)
- CYP3A5 (cytochrome P450 family 3 subfamily A member 5)
- MXD1 (MAX dimerization protein 1)
- TSC22D2 (TSC22 domain family member 2)
- SLCO1B3-SLCO1B7 (SLCO1B3-SLCO1B7 readthrough)
- SPAG9 (sperm associated antigen 9)
- GAREM1 (GRB2 associated regulator of MAPK1 subtype 1)
- ANTXR2 (ANTXR cell adhesion molecule 2)
- RNF217 (ring finger protein 217)
- SCFD1 (sec1 family domain containing 1)
- PARD3 (par-3 family cell polarity regulator)
- P4HB (prolyl 4-hydroxylase subunit beta)
- TTC3 (tetratricopeptide repeat domain 3)
- IGFL2 (IGF like family member 2)
- NBAS (NBAS subunit of NRZ tethering complex)
- ALCAM (activated leukocyte cell adhesion molecule)
- NCOR1 (nuclear receptor corepressor 1)
- LPP (LIM domain containing preferred translocation partner in lipoma)
- GLS2 (glutaminase 2)
- SLC35F3 (solute carrier family 35 member F3)
- CCNY (cyclin Y)
- STT3B (STT3 oligosaccharyltransferase complex catalytic subunit B)
- KLF5 (KLF transcription factor 5)
- FOXO1 (forkhead box O1)
- COG5 (component of oligomeric golgi complex 5)
- AKAP13 (A-kinase anchoring protein 13)
- RBPJ (recombination signal binding protein for immunoglobulin kappa J region)
- FAM13A (family with sequence similarity 13 member A)
- DLGAP1 (DLG associated protein 1)
- DCBLD2 (discoidin, CUB and LCCL domain containing 2)
- IBTK (inhibitor of Bruton tyrosine kinase)
- PUM2 (pumilio RNA binding family member 2)
- UBA6 (ubiquitin like modifier activating enzyme 6)
- FBXW7 (F-box and WD repeat domain containing 7)
- BTBD9 (BTB domain containing 9)
- GOLGA4 (golgin A4)
- MAP2K4 (mitogen-activated protein kinase kinase 4)
- MCTP2 (multiple C2 and transmembrane domain containing 2)
- BAIAP2L1 (BAR/IMD domain containing adaptor protein 2 like 1)
- MAGI3 (membrane associated guanylate kinase, WW and PDZ domain containing 3)
- FNIP1 (folliculin interacting protein 1)
- EMP1 (epithelial membrane protein 1)
- MORF4L2 (mortality factor 4 like 2)
- TFG (trafficking from ER to golgi regulator)
- ATP2A2 (ATPase sarcoplasmic/endoplasmic reticulum Ca2+ transporting 2)
- MUC5AC (mucin 5AC, oligomeric mucus/gel-forming)
- APBB2 (amyloid beta precursor protein binding family B member 2)
- MMAB (metabolism of cobalamin associated B)
- CNOT2 (CCR4-NOT transcription complex subunit 2)
- DNAJC3 (DnaJ heat shock protein family (Hsp40) member C3)
- EGFR (epidermal growth factor receptor)
- ARHGAP6 (Rho GTPase activating protein 6)
- SEC23A (SEC23 homolog A, COPII component)
- DIP2B (DIP2 acetate--CoA ligase B (putative))
- RAB1A (RAB1A, member RAS oncogene family)
- TEAD1 (TEA domain transcription factor 1)
- PHLDB2 (pleckstrin homology like domain family B member 2)
- POF1B (POF1B actin binding protein)
- TBC1D22A (TBC1 domain family member 22A)
- NAB1 (NGFI-A binding protein 1)
